CPC019 HA1E 6H-BRD-A47832959-10.0
Homo sapiens, Enrichr library LINCS L1000 Chem Pert

Set type: genes differentially expressed after treatment with a drug or compound
Resource: https://clue.io/

Up-regulated or higher (57):
- DEXI (Dexi homolog)
- ABHD2 (abhydrolase domain containing 2, acylglycerol lipase)
- DSP (desmoplakin)
- CTRL (chymotrypsin like)
- CNDP2 (carnosine dipeptidase 2)
- PPP1R17 (protein phosphatase 1 regulatory subunit 17)
- CEACAM1 (CEA cell adhesion molecule 1)
- CRB1 (crumbs cell polarity complex component 1)
- TANK (TRAF family member associated NFKB activator)
- DLK2 (delta like non-canonical Notch ligand 2)
- LDAH (lipid droplet associated hydrolase)
- CHD1L (chromodomain helicase DNA binding protein 1 like)
- ASMTL (acetylserotonin O-methyltransferase like)
- KRT10 (keratin 10)
- ADD3 (adducin 3)
- NCOA3 (nuclear receptor coactivator 3)
- PLXNB2 (plexin B2)
- HESX1 (HESX homeobox 1)
- DNAAF2 (dynein axonemal assembly factor 2)
- BMAL1 (basic helix-loop-helix ARNT like 1)
- ITGA2B (integrin subunit alpha 2b)
- FOXO3 (forkhead box O3)
- AHNAK (AHNAK nucleoprotein)
- HOXA11 (homeobox A11)
- BZW1 (basic leucine zipper and W2 domains 1)
- ACTL7A (actin like 7A)
- ETF1 (eukaryotic translation termination factor 1)
- AURKA (aurora kinase A)
- BLNK (B cell linker)
- AP3S2 (adaptor related protein complex 3 subunit sigma 2)
- TM4SF1 (transmembrane 4 L six family member 1)
- ZNF862 (zinc finger protein 862)
- HADHB (hydroxyacyl-CoA dehydrogenase trifunctional multienzyme complex subunit beta)
- TRAK2 (trafficking kinesin protein 2)
- IL21R (interleukin 21 receptor)
- BRCA2 (BRCA2 DNA repair associated)
- LHCGR (luteinizing hormone/choriogonadotropin receptor)
- PSMB10 (proteasome 20S subunit beta 10)
- CD86 (CD86 molecule)
- CTRB2 (chymotrypsinogen B2)
- ASB4 (ankyrin repeat and SOCS box containing 4)
- ALPK1 (alpha kinase 1)
- CACNA1G (calcium voltage-gated channel subunit alpha1 G)
- PPIB (peptidylprolyl isomerase B)
- PRPF4 (pre-mRNA splicing tri-snRNP complex factor PRPF4)
- CHD3 (chromodomain helicase DNA binding protein 3)
- ZNF821 (zinc finger protein 821)
- ZBTB3 (zinc finger and BTB domain containing 3)
- ALDOB (aldolase, fructose-bisphosphate B)
- CCHCR1 (coiled-coil alpha-helical rod protein 1)
- CBLL1 (Cbl proto-oncogene like 1)
- BBS4 (Bardet-Biedl syndrome 4)
- BLOC1S1 (biogenesis of lysosomal organelles complex 1 subunit 1)
- IFNA2 (interferon alpha 2)
- C6orf62 (chromosome 6 open reading frame 62)
- APOC4 (apolipoprotein C4)
- ELK4 (ETS transcription factor ELK4)

Down-regulated or lower (60):
- ACOX1 (acyl-CoA oxidase 1)
- ADGRE5 (adhesion G protein-coupled receptor E5)
- ADSL (adenylosuccinate lyase)
- AKAP9 (A-kinase anchoring protein 9)
- AP1S2 (adaptor related protein complex 1 subunit sigma 2)
- APOE (apolipoprotein E)
- ARIH1 (ariadne RBR E3 ubiquitin protein ligase 1)
- ATXN2L (ataxin 2 like)
- CCL13 (C-C motif chemokine ligand 13)
- CNOT6 (CCR4-NOT transcription complex subunit 6)
- CNPPD1 (cyclin Pas1/PHO80 domain containing 1)
- CRY2 (cryptochrome circadian regulator 2)
- CTSD (cathepsin D)
- DDX31 (DEAD-box helicase 31)
- DNMT1 (DNA methyltransferase 1)
- DTNA (dystrobrevin alpha)
- EAF2 (ELL associated factor 2)
- EPHX2 (epoxide hydrolase 2)
- GAR1 (GAR1 ribonucleoprotein)
- GJD2 (gap junction protein delta 2)
- GMDS (GDP-mannose 4,6-dehydratase)
- GP9 (glycoprotein IX platelet)
- GRIN1 (glutamate ionotropic receptor NMDA type subunit 1)
- HAVCR1 (hepatitis A virus cellular receptor 1)
- HOXD10 (homeobox D10)
- HTR5A (5-hydroxytryptamine receptor 5A)
- IDUA (alpha-L-iduronidase)
- IGSF9B (immunoglobulin superfamily member 9B)
- ITGB1BP1 (integrin subunit beta 1 binding protein 1)
- JAG2 (jagged canonical Notch ligand 2)
- KDM6A (lysine demethylase 6A)
- LDB3 (LIM domain binding 3)
- LUM (lumican)
- MOK (MOK protein kinase)
- NALF2 (NALCN channel auxiliary factor 2)
- NEU2 (neuraminidase 2)
- NPEPL1 (aminopeptidase like 1)
- NRCAM (neuronal cell adhesion molecule)
- PKLR (pyruvate kinase L/R)
- PPP1R14B (protein phosphatase 1 regulatory inhibitor subunit 14B)
- PRX (periaxin)
- RAB11B (RAB11B, member RAS oncogene family)
- REEP4 (receptor accessory protein 4)
- RELB (RELB proto-oncogene, NF-kB subunit)
- RPA1 (replication protein A1)
- RREB1 (ras responsive element binding protein 1)
- SERPINB13 (serpin family B member 13)
- SFRP1 (secreted frizzled related protein 1)
- SIKE1 (suppressor of IKBKE 1)
- SNHG20 (small nucleolar RNA host gene 20)
- SOX11 (SRY-box transcription factor 11)
- SPINK2 (serine peptidase inhibitor Kazal type 2)
- SSTR3 (somatostatin receptor 3)
- TBP (TATA-box binding protein)
- TEAD3 (TEA domain transcription factor 3)
- UCP3 (uncoupling protein 3)
- VAT1 (vesicle amine transport 1)
- WNT7A (Wnt family member 7A)
- WSB2 (WD repeat and SOCS box containing 2)
- ZNHIT6 (zinc finger HIT-type containing 6)
